Organism: Homo sapiens
Source: Enrichr library LINCS L1000 Chem Pert
Set type: genes differentially expressed after treatment with a drug or compound
Resource: https://clue.io/

Up-regulated or higher (43):
- ABCA5 (ATP binding cassette subfamily A member 5)
- ABCC3 (ATP binding cassette subfamily C member 3)
- ACAA1 (acetyl-CoA acyltransferase 1)
- ADAM23 (ADAM metallopeptidase domain 23)
- AGL (amylo-alpha-1,6-glucosidase and 4-alpha-glucanotransferase)
- AKR1C1 (aldo-keto reductase family 1 member C1)
- ALDH18A1 (aldehyde dehydrogenase 18 family member A1)
- APC2 (APC regulator of Wnt signaling pathway 2)
- ARHGAP22 (Rho GTPase activating protein 22)
- ASCC3 (activating signal cointegrator 1 complex subunit 3)
- ASPH (aspartate beta-hydroxylase)
- ATP6V0E1 (ATPase H+ transporting V0 subunit e1)
- ATP6V1E1 (ATPase H+ transporting V1 subunit E1)
- ATP6V1F (ATPase H+ transporting V1 subunit F)
- ATRX (ATRX chromatin remodeler)
- BRCA2 (BRCA2 DNA repair associated)
- C6orf62 (chromosome 6 open reading frame 62)
- CDHR1 (cadherin related family member 1)
- CLTA (clathrin light chain A)
- CMAS (cytidine monophosphate N-acetylneuraminic acid synthetase)
- CRBN (cereblon)
- CREB1 (cAMP responsive element binding protein 1)
- CYLD (CYLD lysine 63 deubiquitinase)
- DKC1 (dyskerin pseudouridine synthase 1)
- DSC3 (desmocollin 3)
- EIF4ENIF1 (eukaryotic translation initiation factor 4E nuclear import factor 1)
- ERLIN1 (ER lipid raft associated 1)
- GUF1 (GTP binding elongation factor GUF1)
- HBS1L (HBS1 like translational GTPase)
- HDC (histidine decarboxylase)
- HIGD1A (HIG1 hypoxia inducible domain family member 1A)
- IDE (insulin degrading enzyme)
- KIAA0753 (KIAA0753)
- KIR3DL1 (killer cell immunoglobulin like receptor, three Ig domains and long cytoplasmic tail 1)
- MBNL2 (muscleblind like splicing regulator 2)
- MVB12B (multivesicular body subunit 12B)
- NAXD (NAD(P)HX dehydratase)
- NR0B1 (nuclear receptor subfamily 0 group B member 1)
- NR0B2 (nuclear receptor subfamily 0 group B member 2)
- NR3C1 (nuclear receptor subfamily 3 group C member 1)
- PTK2B (protein tyrosine kinase 2 beta)
- TMEM267 (transmembrane protein 267)
- TSPAN3 (tetraspanin 3)

Down-regulated or lower (39):
- YME1L1 (YME1 like 1 ATPase)
- CEP104 (centrosomal protein 104)
- BLK (BLK proto-oncogene, Src family tyrosine kinase)
- TBC1D1 (TBC1 domain family member 1)
- CCL17 (C-C motif chemokine ligand 17)
- CLEC1B (C-type lectin domain family 1 member B)
- FAM120A (family with sequence similarity 120 member A)
- DNMT1 (DNA methyltransferase 1)
- PHKA1 (phosphorylase kinase regulatory subunit alpha 1)
- PIGF (phosphatidylinositol glycan anchor biosynthesis class F)
- CHAC1 (ChaC glutathione specific gamma-glutamylcyclotransferase 1)
- BRD3OS (BRD3 opposite strand)
- HFE (homeostatic iron regulator)
- RLBP1 (retinaldehyde binding protein 1)
- SHTN1 (shootin 1)
- CCT2 (chaperonin containing TCP1 subunit 2)
- ABHD6 (abhydrolase domain containing 6, acylglycerol lipase)
- FYN (FYN proto-oncogene, Src family tyrosine kinase)
- MARS1 (methionyl-tRNA synthetase 1)
- CFAP68 (cilia and flagella associated protein 68)
- GALE (UDP-galactose-4-epimerase)
- ZNF821 (zinc finger protein 821)
- KIR3DX1 (killer cell immunoglobulin like receptor, three Ig domains X1 (pseudogene))
- CDC14A (cell division cycle 14A)
- CUL4B (cullin 4B)
- ATF4 (activating transcription factor 4)
- PTGDR (prostaglandin D2 receptor)
- ATOSB (atos homolog B)
- IGFBP1 (insulin like growth factor binding protein 1)
- PTGS2 (prostaglandin-endoperoxide synthase 2)
- MLEC (malectin)
- ALDH9A1 (aldehyde dehydrogenase 9 family member A1)
- PWP1 (PWP1 homolog, endonuclein)
- NEU2 (neuraminidase 2)
- CACNA1I (calcium voltage-gated channel subunit alpha1 I)
- BEX4 (brain expressed X-linked 4)
- ALDOA (aldolase, fructose-bisphosphate A)
- DNAJC6 (DnaJ heat shock protein family (Hsp40) member C6)
- APOOL (apolipoprotein O like)

Set: CPC018 MCF7 6H-eriodyctol-10.0
